Organism: Homo sapiens
Source: Enrichr library Drug Perturbations from GEO 2014
Set type: genes differentially expressed after treatment with a drug or compound
Resource: http://www.ncbi.nlm.nih.gov/geo/

Up-regulated or higher (593):
ACKR3, ACP3, ACTB, ACTG1, ACTN1, ACTR2, ADAR, AFMID, AGBL5, AHCY, AIMP2, AK2, AK3, AKIP1, AKT1, ALDOA, ALKBH5, AMD1, AMZ2, ANAPC13, ANP32B, ANXA7, AP2M1, AP2S1, APEX1,
APH1A, APP, ARF5, ARHGEF2, ARL6IP1, ARMC10, ARPC1A, ARPC2, ARPC3, ASNS, ATG3, ATIC, ATP1B1, ATP1B3, ATP2A2, ATP5F1A, ATP5F1D, ATP5F1EP2, ATP5MC1, ATP5MC2, ATP5ME, ATP5MG, ATP5PB, ATP5PD, ATP5PF,
ATP6AP1, ATP6V0C, ATP6V0E1, ATP6V1A, ATP6V1E1, ATP6V1F, ATP9A, ATPAF1, ATRAID, BAMBI, BARD1, BAX, BCL2L1, BCLAF1, BEX3, BLOC1S6, BOLA2, BPHL, BRI3, BSCL2, BSG, BTF3, C11ORF48, C12orf57, C1orf115,
C1orf53, C5orf15, C9orf78, CACYBP, CALD1, CALM1, CALML4, CAP1, CAPNS1, CBLN2, CBX4, CCDC59, CCNI, CCT2, CCT3, CCT7, CCZ1, CCZ1B, CD2BP2, CDH1, CDKN1A, CDR2L, CEBPB, CETN2, CFAP68,
CHCHD10, CIRBP, CKAP4, CKS1B, CLNS1A, CLPTM1L, CLSTN1, CNIH1, COBL, COLEC12, COPS5, COPS7A, COX16, COX17, COX5B, COX6C, COX7A2, COX8A, CPNE3, CPT2, CSE1L, CSNK2B, CST3, CSTB, CTNNA1,
CTSH, CTSZ, CTTN, CTXN1, CXXC5, CYB5B, DAD1, DAZAP2, DBT, DCAF7, DCTN3, DCTN6, DDC, DDIT4, DDX1, DDX5, DGUOK, DHRS4, DHX36, DNAJA1, DNAJB6, DNAJC8, DPP7, DYNLL1, DYNLRB1,
DYNLT2B, ECH1, EDF1, EEF1B2, EEF1D, EEF1G, EFNB2, EIF2AK1, EIF2S3, EIF3B, EIF3D, EIF3E, EIF3F, EIF3I, EIF3L, EIF4A2, EIF4B, EIF4G1, EIF4G2, EIF4H, EIPR1, ELOB, EMC4, EMC7, ERGIC3,
ERP29, ETFA, ETFB, ETFDH, F8A1, FAAP20, FAM3A, FASN, FLOT1, FLOT2, FOXA1, FTL, GABARAPL2, GAGE12I, GAGE12J, GAGE4, GARS1, GASK1B, GATA2, GATD3, GCG, GCHFR, GHITM, GLTP, GMPS,
GNAS, GNL3, GNPDA1, GPAA1, GPR137, GPX4, GRB10, GRINA, GSTK1, GTF2E1, GUSBP2, H1-0, H3-3A, H3P6, HACD3, HCFC1R1, HDAC1, HDHD5, HERPUD1, HEXB, HIBADH, HINT1, HINT2, HK1, HMGCS2,
HMGN1, HNRNPL, HNRNPR, HNRNPUL1, HOXC13, HOXC6, HSPA1B, HSPD1, IAH1, IARS1, IARS2, ID2, IDH3G, IFITM3, IFNGR2, ILF2, IMPDH2, IRAK1, IRF2BPL, ITGB1, ITM2B, JTB, JUND, JUP, KDM5B,
KIDINS220, KIF5B, KRTCAP2, LAMP2, LAMTOR1, LAMTOR4, LAPTM4B, LDHA, LDOC1, LITAF, LMO4, LONP1, LPP, LRBA, LRRN1, MACROH2A1, MAGED1, MAP2K2, MAPK9, MARCKSL1, MDH1, MDH2, MDK, METAP2, METRN,
MGST2, MKRN1, MME, MPV17, MRFAP1, MRPL12, MRPL18, MRPL21, MRPL33, MRPL35, MRPL58, MRPS11, MRPS22, MRPS24, MRPS27, MRPS6, MRPS9, MT1A, MT1X, MT2A, MTA3, MTCH1, MYH9, MYL12A, MYL12B,
MYL6, MYNN, MYO6, NBPF10, NCAM2, NCOR2, NCSTN, NDUFA1, NDUFA11, NDUFA12, NDUFA3, NDUFA8, NDUFA9, NDUFAF3, NDUFB2, NDUFB3, NDUFB6, NDUFB8, NDUFS7, NDUFV1, NDUFV2, NEDD8, NFIX, NME1-NME2, NONO,
NOP10, NOP53, NPC2, NREP, NSA2, NSF, NUCB1, NUCB2, NUDT2, NUP93, NUPR1, OXLD1, PABPC1, PABPN1, PAICS, PAIP2, PAN3, PAPSS1, PARL, PARP3, PCBD1, PCBP2, PCCB, PCK2, PDCD2,
PDCD5, PDCD6, PDHB, PEX2, PFDN1, PFN1, PGAM1, PGD, PGK1, PHGDH, PHYH, PITX1, PKM, PLEKHB1, POGK, POLD2, POLR1D, PON2, PPM1G, PPP1CA, PPP2R1A, PPP2R2A, PPP6C, PQBP1, PRAC1,
PRAME, PRDX3, PRDX5, PRELID1, PRELID3B, PRMT1, PRR13, PSAT1, PSMB4, PSMB7, PSMC1, PSMC2, PSMD1, PSMD4, PSME1, PTGES2, PTK2, PTMS, PTPRF, PTTG1IP, QARS, RAB5B, RAB5IF, RAB7A, RAC1,
RACK1, RAD51C, RAI14, RALGDS, RARS1, RCN2, RHBDD2, RILPL2, RMDN1, RNF34, RNF7, RNPS1, RPA3, RPL12, RPL15, RPL17, RPL18, RPL18A, RPL22, RPL24, RPL35, RPL36, RPL36AL, RPL38, RPL41,
RPL6, RPL7L1, RPLP0, RPS15A, RPS17, RPS20, RPS26, RPS27, RPS27L, RPS3, RPS4Y1, RPS9, RPSA, RRAGA, RSL1D1, RSL24D1, RTN4, RXRA, SAC3D1, SAMM50, SARAF, SCAND1, SCARB2, SDF4, SDHB,
SDHC, SEC23B, SELENBP1, SEPTIN2, SERF1B, SERF2, SERINC3, SERPINB6, SERPINI1, SEZ6L2, SF3B5, SF3B6, SGSH, SHTN1, SIAH1, SKAP2, SLC25A3, SLC33A2, SLC35A5, SLC35B1, SLC35B2, SLC44A1, SLC50A1, SLC7A1, SLIRP,
SLITRK3, SMAP2, SNRPB, SNRPB2, SNRPD2, SNRPN, SNURF, SNX17, SPCS1, SPECC1L, SPG11, SPG21, SPPL2A, SQSTM1, SRP14, SRP54, SRP9, SRSF2, SRSF4, SRSF6, SRSF9, SRXN1, SSB, ST3GAL1, STARD7,
STEAP2, STUB1, SUMO2, SUMO3, SUZ12, SYT4, SYTL2, TANC1, TAX1BP1, TBCB, TBCD, TCEA1, TIMM21, TIMM23, TIMP2, TK1, TKT, TLE5, TM7SF2, TMBIM4, TMBIM6, TMEM132A, TMEM147, TMEM14A, TMEM14C,
TMEM183A, TMEM203, TMEM205, TMEM219, TMEM59, TMEM98, TMEM9B, TMSB10, TMSB4X, TOB1, TOMM7, TOP2B, TP53INP1, TPGS2, TPI1, TPT1, TSC22D3, TSEN34, TSG101, TSPAN3, TUBB, TUBG1, TULP4, TXN, TXNDC12,
UBA52, UBAC1, UBAP2L, UBC, UBE2D3, UBE2S, UBE3C, UGT2B11, UGT2B15, UGT2B17, UGT2B7, UNC45A, UPF2, UQCRC1, UQCRH, UQCRQ, USP5, UXT, VBP1, VCL, VCX, VCX3A, VDAC1, VGLL4, WASF3,
WASHC3, WBP1, WBP2, WDR1, XBP1, XPC, XPNPEP3, XRCC6, YBX1, YWHAB, YWHAQ, YWHAZ, ZFAND5, ZFPM1, ZMYND11, ZNF428, ZNF462, ZNHIT1

Down-regulated or lower (298):
ABCC4 ACOT7 ACSL1 ACSL3 ADAM15 ADAMTS1 AKR1A1 AKR1D1 AMD1 AMY1C ARF1 ARPC5 ATP1B3 ATP5F1B ATP5MF ATP5PD ATP6V0B ATP6V0E2 AURKAIP1 B2M BTG1 BUB3 C19orf48P C1orf116 C8orf33
CALM2 CCNG1 CCR6 CCT3 CCT6A2P CDAN1 CDK1 CDK4 CENPB CENPN CFL1 CHCHD2 CHPT1 CIB1 CKB CKMT1A CKS2 CMC2 CNBP CNDP2 CNIH4 COMMD3 COQ8A COX7B CREB1
CYB5A CYB5R3 CYC1 DBI DBNDD1 DCAF6 DCXR DDB1 DEGS1 DEK DNAJC28 DSTN DYNLL1 ECHS1 ECI2 EEF2 EIF3K EIF4A1 EIF4G2 ELOVL5 ENO1 EXOSC3 F2R FAM120A FAM162A
FARSB FDFT1 FH FKBP5 GABPB2 GAGE5 GAGE6 GAPDH GATD3 GDI2 GGA1 GJC1 GLUD1 H2AZ1 H4C3 HACD2 HEBP2 HIGD1A HMGB2 HMGN2 HNRNPA2B1 HNRNPAB HSP90AA1 HSP90AB1 HSP90B1
HSPA8 HSPD1 HSPE1 IFT38 IL18 INSIG1 ITIH5 KCNH6 KLK4 KPNB1 LAD1 LAIR1 LAMC1 LILRB3 LIMCH1 LOC729603 LRIG1 LRRC26 LRRC74BNL LYPLAL1 MANF MATR3 MCM7 MIF MPC2
MRPL24 MRPL36 MRPL51 MRPS26 MSH3 MTHFD2 MTPN MYC NAA20 NAE1 NARS1 NDUFAB1 NDUFB10 NDUFB11 NDUFS5 NDUFS8 NKX3-1 NOL7 NOP56 NPM1 NUCKS1 NUCLEOLIN NUSAP1 OAZ1 ORC6
OSBP PABPC1 PAGR1 PARP1 PCBP1 PCLAF PCNA PDCD7 PDE4C PEA15 PFDN5 PFN1 PGAM4 PLPP1 PMEPA1 PNPO PNPT1 POLR2H PPA2 PPIAL4A PRDX2 PRDX6 PRR15L PSMA4 PSMA6
PSMB1 PSMB3 PSMD12 PTGES3 PTPRF PTTG3P RBIS RBX1 RDH11 RHOC RN7SL1 ROCK2 RPA2 RPL10 RPL10A RPL11 RPL13AP20 RPL13AP6 RPL18 RPL18A RPL19 RPL21 RPL23 RPL23A RPL23AP64
RPL26 RPL3 RPL31 RPL32 RPL35 RPL35A RPL36AL RPL37A RPL39 RPL5 RPL7 RPL8 RPL9 RPLP1 RPLP2 RPS10 RPS11 RPS12 RPS14 RPS15A RPS16 RPS17 RPS18 RPS2 RPS23
RPS24 RPS25 RPS26P11 RPS27 RPS27A RPS28 RPS29 RPS3A RPS4X RPS5 RPS6 RRM1 RTRAF SCD SEC61B SELENOF SHCBP1 SHROOM3 SIVA1 SLC16A12 SLC25A10 SLC35F2 SLC45A3 SMC4 SNRPB
SNRPF SNRPN SOD1 SORD SPTLC1 SRPRB SSBP1 SSR4 STEAP1 STK39 SUCLG2 SUMO2 TCP1 TFRC THOC7 TMED10P1 TMEFF2 TMEM106C TMEM141 TMEM14B TMPRSS2 TNFRSF19 TRA2B TRMT112 TSPO
TUBA1A TUBA1B TUBA4A TUBB TXN TXNDC17 UBE2C UBE2M UBQLN2 UNG UQCRBP1 UQCRHL VKORC1 VPS29 XPO1 XTBD1 YBX1 YBX3 YWHAG ZMIZ1 ZNF430 ZNF511 ZWILCH

Set: mifepristone homo sapiens gpl6947 gse39654 chdir
Study: GSE39654
